Gene list: BRD-K66884694_NCGC00167398-02_A375_6.0_h_10.0_um
Species: Homo sapiens
Database: Harmonizome dataset LINCS L1000 CMAP Signatures of Differentially Expressed Genes for Small Molecules
Set type: small molecule perturbation
Association: gene-small molecule associations by differential expression of gene following small molecule perturbation
Measurement: gene expression by L1000 assay

Increased expression (92):
- 1060P11.3
- AARS1 (alanyl-tRNA synthetase 1)
- ACLY (ATP citrate lyase)
- AKR1C1 (aldo-keto reductase family 1 member C1)
- AKR1C2 (aldo-keto reductase family 1 member C2)
- ALDH1A1 (aldehyde dehydrogenase 1 family member A1)
- ANXA1 (annexin A1)
- ARHGEF2 (Rho/Rac guanine nucleotide exchange factor 2)
- ASNS (asparagine synthetase (glutamine-hydrolyzing))
- ATF3 (activating transcription factor 3)
- ATF4 (activating transcription factor 4)
- ATP2B1 (ATPase plasma membrane Ca2+ transporting 1)
- BAG3 (BAG cochaperone 3)
- BASP1 (brain abundant membrane attached signal protein 1)
- BLVRB (biliverdin reductase B)
- CCL18 (C-C motif chemokine ligand 18)
- CD14 (CD14 molecule)
- CD163 (CD163 molecule)
- CD55 (CD55 molecule (Cromer blood group))
- CDKN1A (cyclin dependent kinase inhibitor 1A)
- CES1 (carboxylesterase 1)
- CHIC2 (cysteine rich hydrophobic domain 2)
- CKAP4 (cytoskeleton associated protein 4)
- CLU (clusterin)
- COL14A1 (collagen type XIV alpha 1 chain)
- CRISPLD2 (cysteine rich secretory protein LCCL domain containing 2)
- CSTA (cystatin A)
- CTSL (cathepsin L)
- CXCL8 (C-X-C motif chemokine ligand 8)
- CYP1B1 (cytochrome P450 family 1 subfamily B member 1)
- DCN (decorin)
- DNAJB2 (DnaJ heat shock protein family (Hsp40) member B2)
- DRC9 (dynein regulatory complex subunit 9)
- DST (dystonin)
- DUSP1 (dual specificity phosphatase 1)
- EGFR (epidermal growth factor receptor)
- ETS1 (ETS proto-oncogene 1, transcription factor)
- FCN1 (ficolin 1)
- FHL2 (four and a half LIM domains 2)
- FXYD6 (FXYD domain containing ion transport regulator 6)
- GCLC (glutamate-cysteine ligase catalytic subunit)
- GLUL (glutamate-ammonia ligase)
- HIVEP1 (HIVEP zinc finger 1)
- HMOX1 (heme oxygenase 1)
- HSPA1A (heat shock protein family A (Hsp70) member 1A)
- HSPA6 (heat shock protein family A (Hsp70) member 6)
- ISLR (immunoglobulin superfamily containing leucine rich repeat)
- JUN (Jun proto-oncogene, AP-1 transcription factor subunit)
- KCNK1 (potassium two pore domain channel subfamily K member 1)
- KLF4 (KLF transcription factor 4)
- KLHL21 (kelch like family member 21)
- KRT14 (keratin 14)
- KRT5 (keratin 5)
- KRT6A (keratin 6A)
- LAMB3 (laminin subunit beta 3)
- LARP6 (La ribonucleoprotein 6, translational regulator)
- MAFB (MAF bZIP transcription factor B)
- MAP4K4 (mitogen-activated protein kinase kinase kinase kinase 4)
- MLLT11 (MLLT11 transcription factor 7 cofactor)
- MMP1 (matrix metallopeptidase 1)
- MS4A6A (membrane spanning 4-domains A6A)
- MT1M (metallothionein 1M)
- MYC (MYC proto-oncogene, bHLH transcription factor)
- NAMPT (nicotinamide phosphoribosyltransferase)
- NEDD4L (NEDD4 like E3 ubiquitin protein ligase)
- NFKBIA (NFKB inhibitor alpha)
- NPC1 (NPC intracellular cholesterol transporter 1)
- NUPR1 (nuclear protein 1, transcriptional regulator)
- ODC1 (ornithine decarboxylase 1)
- OSR2 (odd-skipped related transciption factor 2)
- PDGFA (platelet derived growth factor subunit A)
- PDGFRA (platelet derived growth factor receptor alpha)
- PI3 (peptidase inhibitor 3)
- PLPP3 (phospholipid phosphatase 3)
- PLTP (phospholipid transfer protein)
- PSAP (prosaposin)
- RHOB (ras homolog family member B)
- S100A8 (S100 calcium binding protein A8)
- S100A9 (S100 calcium binding protein A9)
- S100P (S100 calcium binding protein P)
- SAT1 (spermidine/spermine N1-acetyltransferase 1)
- SERPINB2 (serpin family B member 2)
- SERTAD2 (SERTA domain containing 2)
- SFN (stratifin)
- SLC7A11 (solute carrier family 7 member 11)
- SOD2 (superoxide dismutase 2)
- STX1A (syntaxin 1A)
- TACSTD2 (tumor associated calcium signal transducer 2)
- TNPO1 (transportin 1)
- TXNRD1 (thioredoxin reductase 1)
- UAP1 (UDP-N-acetylglucosamine pyrophosphorylase 1)
- ZFP36 (ZFP36 zinc finger CCCH-type)

Decreased expression (65):
- ACP6 (acid phosphatase 6, lysophosphatidic)
- ADD3 (adducin 3)
- AMIGO2 (adhesion molecule with Ig like domain 2)
- AURKA (aurora kinase A)
- BBOX1 (gamma-butyrobetaine hydroxylase 1)
- BUB1 (BUB1 mitotic checkpoint serine/threonine kinase)
- CCND1 (cyclin D1)
- CCNF (cyclin F)
- CD200 (CD200 molecule)
- CDC20 (cell division cycle 20)
- CDCA8 (cell division cycle associated 8)
- CDK1 (cyclin dependent kinase 1)
- CEMIP2 (cell migration inducing hyaluronidase 2)
- CENPA (centromere protein A)
- CFI (complement factor I)
- CRYBG1 (crystallin beta-gamma domain containing 1)
- CXCL14 (C-X-C motif chemokine ligand 14)
- DLGAP5 (DLG associated protein 5)
- DNAJA3 (DnaJ heat shock protein family (Hsp40) member A3)
- EDNRB (endothelin receptor type B)
- ERBB3 (erb-b2 receptor tyrosine kinase 3)
- FNBP1L (formin binding protein 1 like)
- GPSM2 (G protein signaling modulator 2)
- H2BC5 (H2B clustered histone 5)
- H4C3 (H4 clustered histone 3)
- HMMR (hyaluronan mediated motility receptor)
- HPGD (15-hydroxyprostaglandin dehydrogenase)
- IER3 (immediate early response 3)
- IGFBP3 (insulin like growth factor binding protein 3)
- IGFBP7 (insulin like growth factor binding protein 7)
- ITM2C (integral membrane protein 2C)
- KIF2C (kinesin family member 2C)
- KPNA2 (karyopherin subunit alpha 2)
- LSM5 (LSM5 homolog, U6 small nuclear RNA and mRNA degradation associated)
- LYPD1 (LY6/PLAUR domain containing 1)
- MARCKSL1 (MARCKS like 1)
- NANOG (Nanog homeobox)
- NPTX2 (neuronal pentraxin 2)
- NRN1 (neuritin 1)
- NUSAP1 (nucleolar and spindle associated protein 1)
- OXTR (oxytocin receptor)
- PLCB4 (phospholipase C beta 4)
- PLK1 (polo like kinase 1)
- PNMA2 (PNMA family member 2)
- POSTN (periostin)
- PPARG (peroxisome proliferator activated receptor gamma)
- PROM1 (prominin 1)
- PTTG1 (PTTG1 regulator of sister chromatid separation, securin)
- PXDN (peroxidasin)
- RBP1 (retinol binding protein 1)
- RBPMS (RNA binding protein, mRNA processing factor)
- RNF128 (ring finger protein 128)
- SALL2 (spalt like transcription factor 2)
- SCG2 (secretogranin II)
- SCNN1A (sodium channel epithelial 1 subunit alpha)
- SORL1 (sortilin related receptor 1)
- SPARC (secreted protein acidic and cysteine rich)
- SPRY2 (sprouty RTK signaling antagonist 2)
- THBS2 (thrombospondin 2)
- TIPARP (TCDD inducible poly(ADP-ribose) polymerase)
- TNFRSF21 (TNF receptor superfamily member 21)
- TOP2A (DNA topoisomerase II alpha)
- TRIL (TLR4 interactor with leucine rich repeats)
- TRIM14 (tripartite motif containing 14)
- TSPAN12 (tetraspanin 12)
